CPC006 SW620 6H-akt inhibitor iv-10.0
Homo sapiens, Enrichr library LINCS L1000 Chem Pert

Set type: genes differentially expressed after treatment with a drug or compound
Resource: https://clue.io/

Up-regulated or higher (75):
- AASS (aminoadipate-semialdehyde synthase)
- ADH5 (alcohol dehydrogenase 5 (class III), chi polypeptide)
- ADRA2A (adrenoceptor alpha 2A)
- AGTR2 (angiotensin II receptor type 2)
- ARID4B (AT-rich interaction domain 4B)
- ATP1B1 (ATPase Na+/K+ transporting subunit beta 1)
- AURKA (aurora kinase A)
- BCAR3 (BCAR3 adaptor protein, NSP family member)
- C11orf71 (chromosome 11 open reading frame 71)
- C1QA (complement C1q A chain)
- C6orf15 (chromosome 6 open reading frame 15)
- CCDC59 (coiled-coil domain containing 59)
- CCND1 (cyclin D1)
- CCND2 (cyclin D2)
- CD44 (CD44 molecule (IN blood group))
- CDK10 (cyclin dependent kinase 10)
- CEP104 (centrosomal protein 104)
- CHD5 (chromodomain helicase DNA binding protein 5)
- CHD8 (chromodomain helicase DNA binding protein 8)
- COCH (cochlin)
- DECR2 (2,4-dienoyl-CoA reductase 2)
- DGCR11 (DiGeorge syndrome critical region gene 11)
- ECEL1 (endothelin converting enzyme like 1)
- EPS8L1 (EPS8 signaling adaptor L1)
- ESR1 (estrogen receptor 1)
- ETV2 (ETS variant transcription factor 2)
- H4C4 (H4 clustered histone 4)
- HNRNPA3 (heterogeneous nuclear ribonucleoprotein A3)
- HOMER2 (homer scaffold protein 2)
- HTR5A (5-hydroxytryptamine receptor 5A)
- HUWE1 (HECT, UBA and WWE domain containing E3 ubiquitin protein ligase 1)
- IDH3B (isocitrate dehydrogenase (NAD(+)) 3 non-catalytic subunit beta)
- IGF1R (insulin like growth factor 1 receptor)
- JUN (Jun proto-oncogene, AP-1 transcription factor subunit)
- LAMB4 (laminin subunit beta 4)
- LAP3 (leucine aminopeptidase 3)
- LRPAP1 (LDL receptor related protein associated protein 1)
- MAP2K2 (mitogen-activated protein kinase kinase 2)
- MEIS3P1 (Meis homeobox 3 pseudogene 1)
- MELK (maternal embryonic leucine zipper kinase)
- MT1G (metallothionein 1G)
- MTMR7 (myotubularin related protein 7)
- NBR1 (NBR1 autophagy cargo receptor)
- NCR3 (natural cytotoxicity triggering receptor 3)
- NEU2 (neuraminidase 2)
- NOX4 (NADPH oxidase 4)
- NPAS2 (neuronal PAS domain protein 2)
- NPHP4 (nephrocystin 4)
- NPTN (neuroplastin)
- NPTX1 (neuronal pentraxin 1)
- NPY (neuropeptide Y)
- NR0B2 (nuclear receptor subfamily 0 group B member 2)
- NR3C1 (nuclear receptor subfamily 3 group C member 1)
- PATJ (PATJ crumbs cell polarity complex component)
- PAX4 (paired box 4)
- PDE4DIP (phosphodiesterase 4D interacting protein)
- PLCE1 (phospholipase C epsilon 1)
- PLIN3 (perilipin 3)
- PPCDC (phosphopantothenoylcysteine decarboxylase)
- PRCP (prolylcarboxypeptidase)
- RAMP2 (receptor activity modifying protein 2)
- RTN3 (reticulon 3)
- SRCAP (Snf2 related CREBBP activator protein)
- STMN1 (stathmin 1)
- STUM (stum, mechanosensory transduction mediator homolog)
- TALDO1 (transaldolase 1)
- TANC2 (tetratricopeptide repeat, ankyrin repeat and coiled-coil containing 2)
- TCF12 (transcription factor 12)
- TM4SF1 (transmembrane 4 L six family member 1)
- UBR7 (ubiquitin protein ligase E3 component n-recognin 7)
- UTP14A (UTP14A small subunit processome component)
- WSB1 (WD repeat and SOCS box containing 1)
- XBP1 (X-box binding protein 1)
- XK (X-linked Kx blood group antigen, Kell and VPS13A binding protein)
- YME1L1 (YME1 like 1 ATPase)

Down-regulated or lower (52):
- AK2 (adenylate kinase 2)
- AKR1C1 (aldo-keto reductase family 1 member C1)
- AMZ2 (archaelysin family metallopeptidase 2)
- AP3S2 (adaptor related protein complex 3 subunit sigma 2)
- AP4E1 (adaptor related protein complex 4 subunit epsilon 1)
- APEH (acylaminoacyl-peptide hydrolase)
- AQP1 (aquaporin 1 (Colton blood group))
- ASGR2 (asialoglycoprotein receptor 2)
- ATXN7L1 (ataxin 7 like 1)
- BCAT1 (branched chain amino acid transaminase 1)
- CACNB1 (calcium voltage-gated channel auxiliary subunit beta 1)
- CCDC33 (coiled-coil domain containing 33)
- CCN2 (cellular communication network factor 2)
- CDHR1 (cadherin related family member 1)
- CEP83 (centrosomal protein 83)
- CLDN14 (claudin 14)
- CLDN7 (claudin 7)
- CMA1 (chymase 1)
- COBL (cordon-bleu WH2 repeat protein)
- COL6A2 (collagen type VI alpha 2 chain)
- COL9A2 (collagen type IX alpha 2 chain)
- CPNE1 (copine 1)
- CROCC (ciliary rootlet coiled-coil, rootletin)
- DDX10 (DEAD-box helicase 10)
- DHX29 (DExH-box helicase 29)
- DKC1 (dyskerin pseudouridine synthase 1)
- DNAJB1 (DnaJ heat shock protein family (Hsp40) member B1)
- DNAJC16 (DnaJ heat shock protein family (Hsp40) member C16)
- DNAL4 (dynein axonemal light chain 4)
- DUSP1 (dual specificity phosphatase 1)
- ECHDC3 (enoyl-CoA hydratase domain containing 3)
- ESRP2 (epithelial splicing regulatory protein 2)
- ETFB (electron transfer flavoprotein subunit beta)
- FAM149A (family with sequence similarity 149 member A)
- FEV (FEV transcription factor, ETS family member)
- GABRA4 (gamma-aminobutyric acid type A receptor subunit alpha4)
- GINS1 (GINS complex subunit 1)
- GOLPH3L (golgi phosphoprotein 3 like)
- GP2 (glycoprotein 2)
- HLA-DQB1 (major histocompatibility complex, class II, DQ beta 1)
- HPRT1 (hypoxanthine phosphoribosyltransferase 1)
- MISP (mitotic spindle positioning)
- NALF2 (NALCN channel auxiliary factor 2)
- NUP93 (nucleoporin 93)
- PLEKHH3 (pleckstrin homology, MyTH4 and FERM domain containing H3)
- PSMD2 (proteasome 26S subunit ubiquitin receptor, non-ATPase 2)
- PTK2 (protein tyrosine kinase 2)
- QTGAL (queuosine-tRNA galactosyltransferase)
- STAT1 (signal transducer and activator of transcription 1)
- TLR4 (toll like receptor 4)
- ZMIZ1 (zinc finger MIZ-type containing 1)
- ZNF91 (zinc finger protein 91)
